CPC008 MCF7 24H-ncgc00182371-01-10.0
Homo sapiens, Enrichr library LINCS L1000 Chem Pert

Set type: genes differentially expressed after treatment with a drug or compound
Resource: https://clue.io/

Up-regulated or higher (119):
AASS, ABI2, ADAMTS8, ADCYAP1, ADRA1A, AHNAK, ALDOB, ANKRA2, ANKRD12, AP1M2, APBB1, APEH, AQP7, ARF6, ARHGAP19, ARID4A, ARL2BP, ASB4, ASMTL, ASXL2, ATRAID, B9D2, BBS4, BET1, BHLHE40,
BNC2, CACFD1, CAPRIN1, CAPZA2, CASKIN2, CCKAR, CD81, CD86, CD8A, CDC40, CDC42EP4, CDHR1, CEP68, CEP76, CFH, CHMP1B, CLN3, CLU, CNPPD1, COL4A3, CPD, CPPED1, CRBN, CREB1, CTBS,
DAPK1, DMAC2L, DNAI2, DNASE1L1, DTL, DTNA, EBAG9, EIF3B, ENSA, EP300, ERGIC3, ERLIN1, ESR1, FAM149B1, FDFT1, GAS2, HAVCR1, HEBP1, HLTF, HNRNPH2, HOXA11, HTR5A, ID3, IL16, IL21R,
INPP5D, IRS4, LAMB3, LHX2, LMO4, LOXL1, LYRM1, MIA2, MVB12B, NALF1, NEMP1, NOP14-AS1, NR0B2, NRXN2, OGT, PAPPA2, PAX4, PKP3, PLCE1, PLEKHH3, PMM2, PROS1, PTK2B, RAC2, RBMX,
RGS9, SH3BP5, SMC1A, SNHG20, SPDL1, SYNGR3, SZRD1, TAFAZZIN, TANC2, TBC1D1, TBC1D9B, TCP11L1, ULK2, WASHC3, ZSWIM1, ZWILCH, ZWINT, ZXDB, ZXDC

Down-regulated or lower (113):
- AASDHPPT (aminoadipate-semialdehyde dehydrogenase-phosphopantetheinyl transferase)
- ABCC6 (ATP binding cassette subfamily C member 6)
- ACKR4 (atypical chemokine receptor 4)
- ACRV1 (acrosomal vesicle protein 1)
- ADAM5 (ADAM metallopeptidase domain 5 (pseudogene))
- ADGRB1 (adhesion G protein-coupled receptor B1)
- ADGRB3 (adhesion G protein-coupled receptor B3)
- AKR1C1 (aldo-keto reductase family 1 member C1)
- ALDH6A1 (aldehyde dehydrogenase 6 family member A1)
- ANKRD2 (ankyrin repeat domain 2)
- ANKRD36BP2 (ankyrin repeat domain 36B pseudogene 2)
- ANXA11 (annexin A11)
- AOX1 (aldehyde oxidase 1)
- APC (APC regulator of Wnt signaling pathway)
- APOC4 (apolipoprotein C4)
- APOE (apolipoprotein E)
- ARIH2 (ariadne RBR E3 ubiquitin protein ligase 2)
- ASGR2 (asialoglycoprotein receptor 2)
- ASMT (acetylserotonin O-methyltransferase)
- ATP2A3 (ATPase sarcoplasmic/endoplasmic reticulum Ca2+ transporting 3)
- ATP9A (ATPase phospholipid transporting 9A)
- BABAM2 (BRISC and BRCA1 A complex member 2)
- BAHD1 (bromo adjacent homology domain containing 1)
- BECN1 (beclin 1)
- C22orf31 (chromosome 22 open reading frame 31)
- CACNB1 (calcium voltage-gated channel auxiliary subunit beta 1)
- CAPN9 (calpain 9)
- CAPNS1 (calpain small subunit 1)
- CAPRIN1 (cell cycle associated protein 1)
- CASP10 (caspase 10)
- CCDC30 (coiled-coil domain containing 30)
- CCDC33 (coiled-coil domain containing 33)
- CCDC40 (coiled-coil domain 40 molecular ruler complex subunit)
- CCT8 (chaperonin containing TCP1 subunit 8)
- CD7 (CD7 molecule)
- CD86 (CD86 molecule)
- CDC25A (cell division cycle 25A)
- CDR1 (cerebellar degeneration related 1)
- CEACAM1 (CEA cell adhesion molecule 1)
- CIB2 (calcium and integrin binding family member 2)
- CLEC5A (C-type lectin domain containing 5A)
- CLPP (caseinolytic mitochondrial matrix peptidase proteolytic subunit)
- CLUL1 (clusterin like 1)
- CMPK1 (cytidine/uridine monophosphate kinase 1)
- CPNE3 (copine 3)
- CRB1 (crumbs cell polarity complex component 1)
- CREBBP (CREB binding lysine acetyltransferase)
- CREBZF (CREB/ATF bZIP transcription factor)
- CTNNA1 (catenin alpha 1)
- CYP1A1 (cytochrome P450 family 1 subfamily A member 1)
- CYP4A11 (cytochrome P450 family 4 subfamily A member 11)
- DBP (D-box binding PAR bZIP transcription factor)
- DCP1A (decapping mRNA 1A)
- DENND3 (DENN domain containing 3)
- DHRS2 (dehydrogenase/reductase 2)
- DNAJA2 (DnaJ heat shock protein family (Hsp40) member A2)
- DNAJB4 (DnaJ heat shock protein family (Hsp40) member B4)
- DNAJC2 (DnaJ heat shock protein family (Hsp40) member C2)
- DOK4 (docking protein 4)
- EBP (EBP cholestenol delta-isomerase)
- ELK1 (ETS transcription factor ELK1)
- EXTL1 (exostosin like glycosyltransferase 1)
- FBRS (fibrosin)
- FLJ11292
- FRZB (frizzled related protein)
- FZR1 (fizzy and cell division cycle 20 related 1)
- GAR1 (GAR1 ribonucleoprotein)
- GATA3 (GATA binding protein 3)
- GATA4 (GATA binding protein 4)
- GHRHR (growth hormone releasing hormone receptor)
- GIPC1 (GIPC PDZ domain containing family member 1)
- GMNN (geminin DNA replication inhibitor)
- GNG11 (G protein subunit gamma 11)
- GPR161 (G protein-coupled receptor 161)
- GRIN1 (glutamate ionotropic receptor NMDA type subunit 1)
- GTF3C2 (general transcription factor IIIC subunit 2)
- H4C4 (H4 clustered histone 4)
- HAUS7 (HAUS augmin like complex subunit 7)
- IGFBP1 (insulin like growth factor binding protein 1)
- IKBKB (inhibitor of nuclear factor kappa B kinase subunit beta)
- IL1R1 (interleukin 1 receptor type 1)
- IL6ST (interleukin 6 cytokine family signal transducer)
- LBR (lamin B receptor)
- LSR (lipolysis stimulated lipoprotein receptor)
- MIF (macrophage migration inhibitory factor)
- MNAT1 (MNAT1 component of CDK activating kinase)
- MSH6 (mutS homolog 6)
- NCK2 (NCK adaptor protein 2)
- NIBAN1 (niban apoptosis regulator 1)
- OPLAH (5-oxoprolinase, ATP-hydrolysing)
- PIN1 (peptidylprolyl cis/trans isomerase, NIMA-interacting 1)
- PLXND1 (plexin D1)
- PSMB10 (proteasome 20S subunit beta 10)
- RALA (RAS like proto-oncogene A)
- RETREG2 (reticulophagy regulator family member 2)
- SATB1 (SATB homeobox 1)
- SMIM7 (small integral membrane protein 7)
- SYNE2 (spectrin repeat containing nuclear envelope protein 2)
- TPD52L2 (TPD52 like 2)
- TRAPPC6A (trafficking protein particle complex subunit 6A)
- WIPF2 (WAS/WASL interacting protein family member 2)
- ZNF274 (zinc finger protein 274)
- ZNF783 (zinc finger protein 783)
- ZNF79 (zinc finger protein 79)
- ZNF821 (zinc finger protein 821)
- ZNF862 (zinc finger protein 862)
- ZNHIT2 (zinc finger HIT-type containing 2)
- ZNHIT3 (zinc finger HIT-type containing 3)
- ZNHIT6 (zinc finger HIT-type containing 6)
- ZPBP (zona pellucida binding protein)
- ZSCAN12 (zinc finger and SCAN domain containing 12)
- ZW10 (zw10 kinetochore protein)
- ZYX (zyxin)
